# CPC013 VCAP 6H-h-5832-10.0

Organism: Homo sapiens
Source: Enrichr library LINCS L1000 Chem Pert
Set type: genes differentially expressed after treatment with a drug or compound
Resource: https://clue.io/

Up-regulated or higher (12):
- ACTB (actin beta)
- APOC1 (apolipoprotein C1)
- ARHGEF7 (Rho guanine nucleotide exchange factor 7)
- CD84 (CD84 molecule)
- CDKN2A (cyclin dependent kinase inhibitor 2A)
- COPE (coat protein complex I subunit epsilon)
- DBP (D-box binding PAR bZIP transcription factor)
- FN1 (fibronectin 1)
- GNAQ (G protein subunit alpha q)
- INPP4B (inositol polyphosphate-4-phosphatase type II B)
- MBNL1 (muscleblind like splicing regulator 1)
- TMCO1 (transmembrane and coiled-coil domains 1)

Down-regulated or lower (18):
ABCD3 BIRC3 CAPRIN1 CAPZA2 CASP1 DTNA GOLGB1 GRB7 HAVCR1 HLTF KIF15 L1CAM L1TD1 LGR4 NCAPD2 PRR16 RRAGA SMYD3
